Organism: Homo sapiens
Source: Enrichr library L1000 Kinase and GPCR Perturbations
Set type: genes differentially expressed after knockdown, knockout, mutation or overexpression of the named gene
Resource: https://clue.io/

Up-regulated or higher (300):
ABL1, ACHE, ACSBG1, ACTB, ADAM15, ADAP1, ADGRV1, ADRB3, AGAP2, AKAP5, ALDH6A1, AP2S1, AP4E1, APC2, ARHGAP26, ARHGEF10, ASIC2, ASIC3, ATAD2B, ATF5, ATG10, ATP11A, ATP2B3, ATP6V1D, ATXN7L1,
BCAT2, BEGAIN, BICRA, BMP3, C2CD2L, C9, CACNB2, CALD1, CAPZB, CASP5, CBLB, CCDC85B, CCDC92, CCNO, CCNP, CD101, CDC7, CDH7, CDK13, CENPC, CEP152, CEP43, CHRD, CHRNB3, CIITA,
CLBA1, CLN6, CLUH, CMKLR2, CNNM1, COL4A4, COPB2, COPS2, COPS3, COX10, CPS1-IT1, CRIP1, CSN1S1, CSPP1, CTBP2, CYP19A1, CYP2B6, DLGAP1, DUSP14, EEF1A1, EFR3B, EGLN2, EIF1, EIF3M, ELSPBP1,
EPB41L5, ERC2, ESRP2, FAM193A, FASTKD2, FGL1, FHIT, FLJ20712, FLRT1, FN3K, FOXD2, FOXD3, FOXE3, FRK, FRMD8, FSCN2, FSHB, GABRA5, GATA3, GCKR, GJA9, GLP2R, GNB5, GOLGA6A, GOT2,
GPC1, GPR4, GPRIN2, GREB1, GREM2, GRIA3, GRTP1, GSN-AS1, HABP4, HDAC6, HEATR6, HEPH, HES2, HHLA2, HINT1, HPF1, HPS6, HRH2, HSPB1, HTR1D, HTR5A, IBTK, IK, IL17A, IL21,
IL21R, IMPA1, INPPL1, IPPK, IRGC, KATNB1, KCNA2, KCNC2, KLHL21, KRT19P2, LAMC3, LAMP1, LARP4, LAT2, LBX1, LCMT1, LIMS2, LINC00260, LINC00472, LIPC, LMNB2, LMTK2, LPA, LPAL2, LRRC23,
LRRC3, LRRC42, LY6G6E, MAEA, MAMLD1, MAP3K13, MAP3K6, MARCHF5, MARK4, MBP, MEX3D, MGAT4A, MIA2, MIR600HG, MOGAT2, MYL12A, MYO19, NCAM2, NDST1, NEUROD4, NHERF4, NKX2-5, NOS1AP, NOTCH1, NPPB,
NPY2R, NTRK3, OR52A1, OR6A2, PARD6B, PAWR, PCDHGA3, PCDHGA8, PDPR, PIERCE1, PIK3C2G, PIK3R4, PIP5K1C, PITPNA, PKD1P1, PKD2L2, PLA2G10, PLA2G3, PLPPR2, PNISR, POLL, POLR2A, POT1, PPID, PRKCG,
PRKRA, PRPF38B, PRPS1, PRRC2A, PSEN1, PSME2, PTEN, QTMAN, RAI14, RALGPS1, RANBP17, RAPSN, RGS10, RGS14, RHOA, RNF44, RPL13, RPL21, RPL23A, RPL30, RPL41, RPL7, RPS2, RPS24, RPS2P45,
RPS4X, RSU1, SARDH, SARS1, SAXO6, SBSPON, SCAMP4, SCN10A, SELENOF, SEMA4G, SERGEF, SF3B3, SH3BP1, SLC15A1, SLC18A3, SLC1A1, SLC25A17, SLC27A5, SLC2A9, SLCO1B1, SORBS2, SREK1, STAM, STARD13, STK25,
STX3, STX7, STXBP2, TAAR3P, TAC3, TBC1D22A, TBCA, TCL6, TGFB3, THG1L, THYN1, TMC5, TMEM183A, TMSB10, TNFAIP1, TNNI1, TNNI3K, TNRC6B, TOP3A, TPM2, TRADD, TRAPPC2L, TRMT44, TRPC4, TRPC5,
TRPV1, TSPO, TTLL5, TUB, UBC, UQCRC2, URB1, VIM, VTI1B, WASF2, WFDC8, XCR1, XKR8, ZDHHC6, ZFC3H1, ZFYVE26, ZNF140, ZNF234, ZNF41, ZNF442, ZNF471, ZNF629, ZSCAN16, ZSCAN2, ZYX

Down-regulated or lower (300):
ABCD2, ABCD4, ABHD6, ACTL6B, ADAM20, AFAP1, AGXT, AKR1A1, AMPD3, ANKMY2, ANXA2, APOL5, ARAF, ASF1A, ASIC4, ASTN1, ATF2, ATF7, ATG12, B3GNT3, B4GALT6, B4GALT7, BAZ2A, BCL2, BMP10,
BTG3, BTN2A1, C3orf36, CAMK2N1, CAMTA1, CAPN2, CARD10, CASR, CCNJL, CD3G, CD44, CD63, CDK6, CDKL5, CEMP1, CFAP410, COIL, COL13A1, COLQ, CORO2A, CPEB3, CROCC, CRYGA, CT55, DCAF1,
DCX, DDX49, DEXI, DICER1, DNAJC8, DNASE1L1, DNMT3A, EIF2B3, EIF4G2, ELMO2, ENDOU, EPM2A, EPYC, ERAP1, ERP44, ESF1, EXT2, FBLN2, FBXO21, FBXO24, FGF1, FLT3LG, FOXN2, FRMD4B, FRS3,
GABARAPL3, GABPB1, GABRG3, GCK, GDAP1L1, GDNF, GHITM, GJA8, GOLM1, GPATCH4, GPN2, GPR12, GPR173, GRIK1, GRIP1, GRM6, GUCY2D, GZMA, H1-3, H3C8, H4C2, H4C4, H4C5, HIC2, HIVEP1,
HNMT, HOXB8, HUNK, IDS, IDUA, IFNA21, IL11, IL36A, IL36R, ILKAP, INPP5B, ITGA10, KCNC3, KCNE1, KIAA1654, KIF21B, KIR2DL1, KIR3DX1, KRT75, KRTAP5-9, KXD1, LAIR2, LGALS13, LHX5, LIMA1,
LINC00474, LINC00574, LLPH, LNPEP, LOC100507009, LOC79999, LPXN, LRRC8E, LSM12, LY9, MAGED2, MANBA, MAPK13, MASP2, MBNL3, MC1R, MECP2, METTL25B, MGAT5, MLLT10, MRPL13, MRPS34, MRTFB, MTHFD1, MTNR1B,
MYG1, NCAPH2, NCDN, NDFIP1, NDST2, NEU2, NFATC2IP, NGF, NIN, NMNAT2, NOL10, NOL7, NOL8, NOX1, NR2F6, OPRL1, OR10C1, OR2H1, OR3A3, OTUD7B, P2RX4, PAFAH2, PAGR1, PAK5, PATZ1,
PDGFRA, PDIA4, PEG10, PGK2, PGS1, PHLDA1, PIGT, PIK3CG, PKIA, PKN2, PLAT, PLEKHA8P1, PLEKHM1, PLPPR4, POLM, POLR2J, POPDC3, PPM1G, PPP2CB, PPP6R3, PRKACG, PRRC2C, PSEN2, PSMD4, PTHLH,
PWP1, PYGM, PYY2, QRICH1, RAB38, RAB8B, RAD51D, RASA3, RBCK1, RBM34, RECQL4, REM1, RESF1, RGP1, RNF113A, RNF115, RNLS, ROBO3, RPGRIP1, RRAD, RRM2, RSRC2, RUBCN, RUSF1, SAP30,
SBF1, SCN9A, SCRG1, SDC1, SEL1L, SELL, SF3B2, SH2D1A, SHC3, SHOX, SIRT2, SKP1, SLC25A20, SLC25A42, SLC38A2, SLC5A4, SLC6A4, SMAD4, SMAGP, SMARCA2, SMUG1, SNRNP40, SNX29, SOS2, SPTLC3,
SRR, ST8SIA5, STN1, STX1A, TAOK3, TBC1D22B, TBC1D2B, TBL1Y, TBR1, TCAP, TERF2IP, TEX13B, TGFB1I1, TMCO1, TMEFF1, TMEM156, TMEM212, TNFSF8, TOX, TP53BP2, TRIM14, TRIM46, TSC22D4, UBASH3A, USP11,
USP47, UTF1, UXT, VEZF1, VIL1, VPS52, WASHC4, WDR77, WIPF1, WNK1, WNT1, XIAP, YIPF1, YIPF3, ZMIZ1, ZNF124, ZNF208, ZNF276, ZNF324, ZNF385D, ZNF460, ZNF484, ZNF557, ZNF562, ZNF8

Gene list: PRKCZ knockdown 96h HCC515
